Set: SCG3
Species: Homo sapiens
Database: Harmonizome dataset CM4AI KOLF21J CRISPRi Gene Perturbation Atlas
Description: secretogranin III. The protein encoded by this gene is a member of the chromogranin/secretogranin family of neuroendocrine secretory proteins. Granins may serve as precursors for biologically active peptides. Some granins have been shown to function as helper proteins in sorting and proteolytic processing of prohormones; however, the function of this protein is unknown. Two transcript variants encoding different isoforms have been found for this gene. [provided by RefSeq, Sep 2009] (NCBI Entrez Gene Database, 29106)
Set type: gene perturbation
Association: gene-gene perturbation associations by differential expression of gene A following perturbation of gene B
Measurement: gene expression by RNA-seq

Increased expression (219):
CLDN4 SERPINA10 SLC46A3 MUC1 ZNF467 NCF1 PCBD1 PEAR1 SLC25A46 GJB5 RABL2B IYD FAM167A UCN CYP26C1 SLC22A11 NTRK2 NTRK1 ZNF580 ABCC9 CD274 INHBB LILRA5 SLC6A2 GPR22
C19orf38 LGR5 NPIPA3 NPIPA8 GNRH1 SPINK14 HEPHL1 IL2RA PRDM13 MYO16 LGALS2 S100A5 LRRIQ1 CLEC5A KCNRG FAM221B SUSD2 GCKR POSTN CA9 ZNF556 HCST KCNE4 CD69 SULT6B1
MAGEB2 CIMAP1D KRT81 PLCZ1 SLC2A3 RSPH4A PROX2 ACSL5 WDR64 LITAFD FOXC1 MYL10 RBL1 HOXC13 ZAR1 CIMAP1B AKR1C8 CFAP276 DEFB131B SLC49A3 CARMIL3 DNAAF8 ENTREP1 CCN3 NIBAN3
RASD1 SELL CFAP45 CGNL1 IFRD2 TLR1 SCRT1 SIM2 LRIT3 TMEM235 CD79A ANXA13 OR2L2 C6orf118 GJD4 MS4A3 LTF HAL ARPC5 BARX2 TACR2 POLD3 S100B EXOC3L4 GJD2
PIK3CA CCL25 TAF4B CXCR2 DUOX2 RARB C2orf66 KLHL41 EMX2 CLEC4D TMPPE CXCR6 HMGB4 GSC2 TMEM132D KCNK9 TMEM258 TCEA3 CERKL GFY HCRT TSLP HHATL PEBP4 IRGC
POU2AF1 PCDHA13 SLC31A2 SST TBX1 IL9R TPPP3 FCRLB TP63 LYZ PLA1A EMILIN1 ANKS4B HSD11B1 C22orf42 PCDHGA3 P2RY13 IFITM5 MUC17 LYL1 PPP1R14C UBXN10 SOSTDC1 LRRC46 MYO1G
EVI2A CSNK2B ABRA STOML3 TMEM215 ZNF831 AHSG MMP12 SLC17A6 METTL21C NTMT1 ACRBP KCNU1 LVRN ABCA4 EVPL ITGAL SLC10A5 CFI CNTN2 OLFML2B KCTD3 TTC36 ADRA1A ZNF474
NDUFA11 KRT17 DYTN PMP2 MBOAT4 APOD GP1BB DPRX PCF11 C4orf51 ACSM4 FKBP15 PIK3R6 MGP GCM1 APOL3 KCNA7 MT1A FUT3 KANK2 GPR149 ATP5PF SYCE3 ZNF226 RNF43
SAV1 SMAGP RNF157 E2F5 RAB11FIP4 CLDN11 PAPOLA SLC12A5 RSKR NANP RPS6KC1 C6orf89 RAVER1 CCR5AS GP1BA TMEM213 SERF1A MAPDA VPS54

Decreased expression (93):
CRIPTO3, ZNF501, SCG3, ACCS, DCUN1D2, ZNF100, GRIA1, CORO1A, CCDC85A, FBXO27, KCNE5, YIF1B, QRSL1, GPA33, ZNF791, NYAP1, SLC25A18, TNFRSF1B, HROB, CFAP77, KCNQ5, CNIH2, KIF5A, PRPF40B, MCMDC2,
ATP2B2, BMI1, TMEM233, MEOX2, SMARCA5, PRADC1, ZSWIM8, DYRK4, SLC25A25, MANSC1, NRBP1, TMEM132B, SNX33, ABCB4, FAM114A1, SLC4A7, ADGRV1, KLHDC8A, OPA1, DEXI, ZNF619, CDC37, PATL2, JMJD7, MARK1,
MAFA, FRS3, IDE, ZNF765, NWD2, RPH3A, LECT2, HTR1B, PLK5, NR1I3, XKRX, CISH, CCDC171, KLHL33, SLA, SPATS1, ACADL, H4C2, NDUFAF8, ZNF324, C6orf52, UBE2D4, LYST, KLK5, SPAM1,
KCNH1, JSRP1, F2RL2, GBE1, PARP15, SHISA8, ERVFRD-1, ARF5, PODNL1, CA7, EGR2, CEP44, XDH, ZNF500, TP53I11, HACD1, UTP15, CCDC88C
